24hr triazolam
Rattus norvegicus, Enrichr library TG GATES 2020

Set type: genes differentially expressed in rat or human cells and tissues after a compound
Resource: https://toxico.nibiohn.go.jp/english/

Genes (89):
- Abcg8 (ATP binding cassette subfamily G member 8)
- Abhd2 (abhydrolase domain containing 2, acylglycerol lipase)
- Abhd3 (abhydrolase domain containing 3, phospholipase)
- Acer2 (alkaline ceramidase 2)
- Ackr4 (atypical chemokine receptor 4)
- Acmsd (aminocarboxymuconate semialdehyde decarboxylase)
- Akap5 (A-kinase anchoring protein 5)
- Akap8l (A-kinase anchoring protein 8 like)
- Akr1c12 (aldo-keto reductase family 1, member C12)
- Angptl4 (angiopoietin-like 4)
- Aplp2 (amyloid beta precursor like protein 2)
- Apol9a (apolipoprotein L9a)
- Arhgap11a (Rho GTPase activating protein 11A)
- Bche (butyrylcholinesterase)
- Ca2 (carbonic anhydrase 2)
- Ca3 (carbonic anhydrase 3)
- Cav2 (caveolin 2)
- Ccl21 (C-C motif chemokine ligand 21)
- Ccnd1 (cyclin D1)
- Ccnl2 (cyclin L2)
- Cdkl5 (cyclin-dependent kinase-like 5)
- Cdr2 (cerebellar degeneration-related protein 2)
- Cmtm6 (CKLF-like MARVEL transmembrane domain containing 6)
- Cpt1a (carnitine palmitoyltransferase 1A)
- Crem (cAMP responsive element modulator)
- Crym (crystallin, mu)
- Cul2 (cullin 2)
- Cux2 (cut-like homeobox 2)
- Cwc25 (CWC25 spliceosome associated protein)
- Cyp26b1 (cytochrome P450, family 26, subfamily b, polypeptide 1)
- Dgkd (diacylglycerol kinase, delta)
- Dhx58 (DEXH-box helicase 58)
- Efna5 (ephrin A5)
- Ero1a (endoplasmic reticulum oxidoreductase 1 alpha)
- Esrrg (estrogen-related receptor gamma)
- Fabp7 (fatty acid binding protein 7)
- Fam13c (family with sequence similarity 13, member C)
- Fbxo46 (F-box protein 46)
- Fer1l5 (fer-1-like family member 5)
- Fgl2 (fibrinogen-like 2)
- Gbp7 (guanylate binding protein 7)
- Gngt2 (G protein subunit gamma transducin 2)
- Gpt (glutamic--pyruvic transaminase)
- Gpx2 (glutathione peroxidase 2)
- Gsta3 (glutathione S-transferase alpha 3)
- Hamp (hepcidin antimicrobial peptide)
- Hnrnpa2b1 (heterogeneous nuclear ribonucleoprotein A2/B1)
- Hnrnpu (heterogeneous nuclear ribonucleoprotein U)
- Hsd17b7 (hydroxysteroid (17-beta) dehydrogenase 7)
- Jam2 (junctional adhesion molecule 2)
- Kcnk5 (potassium two pore domain channel subfamily K member 5)
- Krt79 (keratin 79)
- L3hypdh (trans-L-3-hydroxyproline dehydratase)
- LOC100366216
- Lss (lanosterol synthase)
- Mx1 (MX dynamin like GTPase 1)
- Ncald (neurocalcin delta)
- Nectin2 (nectin cell adhesion molecule 2)
- Nol9 (nucleolar protein 9)
- Nrbp2 (nuclear receptor binding protein 2)
- Nrep (neuronal regeneration related protein)
- Nupr1 (nuclear protein 1, transcriptional regulator)
- Pabpc1l2a (poly(A) binding protein, cytoplasmic 1-like 2A)
- Pabpn1 (poly(A) binding protein, nuclear 1)
- Palm2akap2 (PALM2 and AKAP2 fusion)
- Paqr9 (progestin and adipoQ receptor family member 9)
- Phb2 (prohibitin 2)
- Plekhb1 (pleckstrin homology domain containing B1)
- Prodh1 (proline dehydrogenase 1)
- PRSS43
- Rnaseh2b (ribonuclease H2, subunit B)
- Serpina6 (serpin family A member 6)
- Shank2 (SH3 and multiple ankyrin repeat domains 2)
- Slc34a2 (solute carrier family 34 member 2)
- Spon2 (spondin 2)
- Sri (sorcin)
- St6galnac4 (ST6 N-acetylgalactosaminide alpha-2,6-sialyltransferase 4)
- Tbl1xr1 (TBL1X/Y related 1)
- Tfrc (transferrin receptor)
- Tmem9 (transmembrane protein 9)
- Tnfaip2 (TNF alpha induced protein 2)
- Tsc22d1 (TSC22 domain family, member 1)
- Ugt2b34l1 (UDP glucuronosyltransferase 2 family, polypeptide B34 like 1)
- Wls (Wnt ligand secretion mediator)
- Zcchc12 (zinc finger CCHC-type containing 12)
- Zdhhc23 (zDHHC palmitoyltransferase 23)
- Zfp207 (zinc finger protein 207)
- Zfp287 (zinc finger protein 287)
- Zfp933 (zinc finger protein 933)
